Genes Down-Regulated In HDACi-106 Treated PBMCs From Friedreich Ataxia Patients Vs Controls GSE30933
Homo sapiens, Enrichr library HDSigDB Human 2021

Study: GSE30933
Set type: gene signatures collected for Huntington's disease research
Resource: https://www.hdinhd.org/

Genes (389):
MTSS1, HP1BP3, CAMK4, PDE7A, SHISA2, PDE3B, H4C11, H3-3A, SF1, CHTF8, SPTLC1, JAK1, DCUN1D1, IL20, CAVIN2, AMD1, FYN, ITPRID2, DPYSL3, KLHDC2, GNG2, GK5, PDE4B, ZRANB1, TSC22D1,
CDC14B, NUDT21, KDM5A, CDC42SE1, ETS1, NUCKS1, CCM2, PPP1CB, IP6K2, H4C16, GNL3L, H4C8, GPX3, RASSF1, GPR65, KLHL24, EGR1, ITGB1, HES6, GIT2, H2BC5, FOS, CD55, SERP1, SOD2,
SRSF5, CXCR5, NECTIN3, WDR26, ZKSCAN1, PLEKHB2, DACT3, VIRMA, SQLE, AGO2, NUFIP2, TLE4, CLEC2D, TNRC6C, DYRK2, CES1P1, GMCL2, DKK3, MXRA7, SYNRG, ZNF644, HERPUD2, CCR4, THEM6, UBE2H,
SLC25A20, GAR1, MARCHF6, SLC5A3, MAP3K7CL, CPEB4, GTF2A1, DIDO1, PPP4R2, ID2, H4C15, ABRAXAS1, CTNNB1, ZBTB21, OLIG2, PTPN22, NXPE3, LYPD3, SOS2, G0S2, YTHDC1, VNN1, RASA2, ZBTB40, INSIG1,
ZFAND6, NR1D2, PTGS2, CDKN2AIP, SH3BGRL2, SEC23A, ST6GAL1, GLS, FAM76B, MDM4, H4C13, FBXO32, TPP2, H4C5, H2AC20, MRFAP1L1, RNF122, G3BP2, RBBP5, SH3YL1, NMT2, FXYD7, RNF41, TNFRSF10B, NAMPT,
SLC71A1, SFMBT2, ACAP2, RSBN1L, CEP68, PRKD3, H1-3, H2AC18, CELF1, CDC14A, HSPA2, ZP3, H4C12, THAP1, DUSP1, TRA2A, FAF1, TKTL1, PHF3, ZMYM5, RGS2, CTNNAL1, AUTS2, BLOC1S6, UBE2D2,
KLF12, CCSER2, THBS1, H1-2, TBL1X, TMEM71, TIA1, SYNJ2, IL24, TNFRSF10A, BCLAF3, THRAP3, TRGC1, RAD21, B4GAT1, MT3, GNG11, TRGC2, SLC17A7, TSNAX, ERBIN, SYTL2, TSPAN7, CXCL2, ZBTB16,
POLR2J, LYPLA1, OXNAD1, IL19, HNRNPA3, CES1, TMEM25, CPT1C, APLP2, MYADM, IRF2BP2, HPS3, CCNB1IP1, CASP8AP2, ARID4B, DERPC, STXBP3, TMEM158, ATXN3, SON, SLC39A6, UBE2B, CNN2, ST3GAL1, DDIT4,
LBH, CDC42EP3, NFYA, FOXO1, SOX4, SPIN1, PFKFB3, POU4F1, GP1BB, CASP8, H2BC13, PID1, P2RY10, KCNA3, H1-10, BPNT1, MARCKSL1, TNIK, CAPN7, ZFP36, H3C13, ARID4A, PDP1, PPM1B, PASK,
ZNF217, POLR2J2, PRKAG2, PTPRC, KMT5B, ARHGAP30, RASSF5, H2AC19, UGCG, FBXO9, CD46, USPL1, PRPF6, RBM12B, HEXIM1, MRFAP1, NOL9, B4GALT1, NFX1, TANK, FLCN, H3C15, PDE4D, HNRNPH1, UHMK1,
EEF1D, TBL1XR1, FGF9, H4C1, N4BP2, PTCH1, PMEPA1, CDC42SE2, CHGB, PPP4R3A, ELMO2, MXD1, TIPE1, RESF1, ARAP2, TM4SF1, TNFRSF10C, USP33, STK17B, VRK3, TRIM23, TASOR, WTAP, TNPO1, MEF2D,
IL6R, POLR2J3, PPBP, ETS2, RBMS1, DUSP2, SAMD3, AFF4, GNL1, KLF10, AMFR, MED1, RUNX2, ATRX, HNRNPDL, PHF20L1, H4C9, CNFN, MAP3K2, RBL2, SATB1, CPNE1, ILF3, KLRC4, PIK3C2A,
PCYOX1, CDC14C, PAXBP1, DUSP6, FBLN5, CRLF3, NBR1, UTP23, H4C2, H2AC8, CXCL6, HPD, TSC22D2, SPRY1, DEXI, HIF1A, LRCH3, SNAP23, TNFAIP3, ZNF274, BIRC2, KLRC1, EEF1A2, IPO7, CSNK1A1,
RAPGEF1, H3-5, CXCR4, WDR47, H2AC4, RAP1A, UTRN, PLP2, MPZL2, RCN2, SPTBN1, BRWD1, CD44, SF3B1, CXCL1, TAGAP, FEZ1, TAF7, BCL10, H2BC11, BSPRY, H4C3, INO80D, CXCL5, SNRPD3,
RPS6KA3, SERPINB9, IRAK2, PPP3CA, H4C4, TBL1Y, KMT2C, ZDHHC13, TNRC6B, H3C14, GMCL1, SLFN5, UBAC2, TNFRSF10D, DHRS13, CCNC, FYTTD1, CXCL3, PTH2, CD82, GALR2, IL6ST, PPDPF, SDHAF3, TOPORS,
SERINC3, WRNIP1, CTR9, EPB41, CCNT1, FADS3, OLIG1, TOB1, RETREG1, H4C14, ARMCX3, WNK1, N4BP2L2, H4C6
